Organism: Rattus norvegicus
Source: Enrichr library DrugMatrix
Set type: genes differentially expressed in rat or human cells and tissues after a compound
Resource: https://ntp.niehs.nih.gov/drugmatrix/

Up-regulated or higher (373):
Abcb6, Acaa1b, Acaa2, Acad8, Acadl, Acadvl, Acbd3, Acly, Acox2, Acp2, Acsl4, Acy1, Adi1, Adora3, Adra2b, Adtrp, Auh, Ahcy, Aifm1, Akr7a3, Aldh3a2, Aldh6a1, Amigo3, Ammecr1l, Ankrd13c,
Apcs, Apoe, Arf4, Arhgef7, Arl8b, Armc10, Armcx3, As3mt, Atp5mc1, Atp5mc3, Atp6v1c1, Avpr1a, Banf1, Baz1b, Bcap31, Bckdhb, Bola1, Bsg, Btbd1, Btf3, C13h1orf115, C1qa, C1qbp, C2, C9,
Ca3, Cand1, Canx, Carhsp1, Cavin3, Cbs, Ccl6, Cdc50a, Cdh1, Cdk1, Cdo1, Cdv3l1, CES5, Chchd3, Clec4f, Cmbl, Cnn3, Cnppd1, Comt, Cops4, Cops6, Cpt1a, Crym, Cth, Ctla2a,
Ctsd, Ctsf, Ctsh, Cul3, Cxcl1, Cxxc5, Cyb5a, Cyp2a2, Cyp2c22, Cyp2c6, Cyp4f6, Cyp51, Cyp7a1, Dab2ip, Ddc, Decr1, Depp1, Diaph1, Dnaaf9, Dnaja2, Dnpep, Dohh, Dram2, Echdc1, Echdc2,
Eef2, Ei24, Eif5, Emc10, Enpep, Ephx1, Ephx2, Erlin1, Erp29, Esd, F10, Fabp7, Fads2, Fbxw11, Fbxw5, Fkbp11, Fmo1, Fndc3a, Fth1, G6pc1, Gars1, Gbe1, Gc, Gck, Gckr,
Gdi2, Glod5, Glul, Gnmt, Gpm6a, Grhpr, Grpel1, Gspt1, Gsta2, Gstm1, Gsta3, Hadh, Hadhb, Havcr1, Hddc2, Herpud1, HIAT1, Hmg20b, Hmga2, Hmgcs1, Hmgn1, Hnrnpm, Hprt1, Hrg, Hrk, HSD3B,
Hspa5, Hspa8, Hspb3, Hspe1, Iars1, Iftap, Immt, Isca2, Itpa, Ivd, Jade1, Jpt2, Kank1, Kat2b, Kdelr1, Kdelr2, Kifc1, Kynu, Lage3, Lamtor2, Ldha, Ldhal1, Lhpp, LOC100910973, LOC120101643,
LOC366772, LOC685548, Lrp1, Lrp11, Macrod1, Map2k5, Marchf6, Mbl1, Mdh2, Med20, Mfn2, Mgat1, Mgat4b, Mgmt, Mif, Mlycd, Mmp2, Mpc1, Mpnd, Mrpl16, Mrpl32, Mrpl41, Mrpl53, Mrps23, Mrps25,
Mrps30, Mrps33, Mrps7, Mtarc1, Mtx2, Mxd4, Nap1l4, Ncln, Ncor1, Ndufa5, Ndufb5, Ndufb8, Nfib, Nipsnap1, Nipsnap3a, Nlgn2, Nme1, Nme2, Notch2, Nr0b2, Nr1h3, Nsun2, Oas1k, Os9, Osgin1,
Pacc1, Park7, Pcbp1, Pdia3, Pecr, Pef1, Pemt, Perp, Pgrmc1, Phb2, Pigr, Pitrm1, Plbd2, Plpp5, Pnrc1, Pnrc2, Pon1, Ppa1, Ppm1b, Ppp2cb, Prdx1, Prkd3, Prr14, Psma4, Psmb10,
Psmb7, Psmc1, Psmd2, Psmd3, Psme1, Psme2, Pxmp4, Pyroxd2, Rab11b, Ranbp9, Rarres2, Rassf5, Rbbp6, Rbbp7, Rbis, Rbm39, Rbm8a, Rdh11, Rexo4, Rnase4, Rnf128, Rnf130, Rnf139, Rnf5, Rpl12,
Rpl23, Rpl29, Rpl39, Rps10, Rps11, Rps20, Rps3a, Rps6, Rpsa, Rrbp1, Sar1b, Scn4a, Scp2, Sdcbp, Sdf2l1, Sdf4, Sdhb, Sec23b, Selenof, Selenop, Sephs2, Serbp1, Sf3b2, Sft2d1, Shfl,
Sigmar1, Slc10a1, Slc22a1, Slc22a18, Slc25a20, Slc35b3, Slc39a4, Slc39a8, Slc40a1, Slc45a4, Slco2b1, Smpd1, Snw1, Sod1, Sod2, Sorbs1, Spc24, Spcs3, Spp2, Srd5a1, Srsf11, Ssr2, Ssr3, Ssx2ip, Stap2,
Stard7, Stmn1, Stt3b, Sub1, SULT1C1, Sult1e1, Tbca, Tcp1, Tgoln2, Thap3, Timm10, Timm23, Timm8a1, Tm9sf2, Tmbim6, Tmed7, Tmem14c, Tmem53, Tmt1a, Tnfrsf9, Tpt1, Tsen34, Tspan12, Tubb4b, Txn1,
Uba2, Ube2l6, Ubl3, Ubr7, Ugdh, UGT1A6, Uqcrc2, Urm1, Usp18, Usp5, Vegfa, Vtn, Wbp1l, Wbp2, Wdr11, Xylb, Yipf1, Yipf5, Zfand6, Zfhx4, Zfp36l1, Zfp598

Down-regulated or lower (227):
Atp5mc2, Prdx2, Nit1, Dhrs1, Baat, Jtb, Cpb2, Fbp1, C3, Tmem97, Pdlim1, Cd302, Nrbp2, Uso1, Churc1, Scarb1, Rps15, Spon2, Otc, Atp5po, Pabir1, Mrpl15, Id2, Hmgcr, Akr1a1,
Amfr, Rack1, Eef1b2, Abcc6, Cxcl9, F5, Ube2f, Orm1, Tmem176a, Urah, Cstb, Trap1, Ebp, Clpx, Gnpnat1, Sult2a1, Pck1, Plg, Eif2s2, Rraga, Rpl6, Cxcl12, Slc27a2, Cyp2e1, Mgst1,
Sert1, Mrpl27, Tm4sf4, Dio1, Hp, Hpn, Abcc2, Nlrp6, Upb1, Ibsp, Nrep, Pklr, Nme3, Ppif, Cox5a, Slc25a3, Rab11a, G0s2, Unc5a, Pts, Shmt2, Akr1d1, Nsdhl, Ostf1, Calm2,
Tat, Cpq, Rida, Fabp1, Azgp1, Fmo3, Fahd2a, Rnaset2, Npc2, Sqor, Serpina3n, Iah1, Rpl32, Tacr1, Vmp1, Tsku, Cyp1a2, Minpp1, Ak3, Slc25a30, Jagn1, Vps29, Rbm22, Adh1c, Atp5pb,
Sc5d, Apoa2, Retsat, Uqcrh, Tpsb2, Lamp2, Rps8, RGD1565889, Hoga1, Sparc, Slc2a2, Alb, Hhex, Cd74, Prph, Cyp3a23-3a1, Stac3, Pnp, Msmo1, Insig2, Pbld1, Adipor2, Pmvk, Apoa1, Babam2,
Dgat2, St3gal6, Dcxr, Serpina3m, Sdhd, Srsf5, Pdia5, C4bpb, Lamtor1, Cops9, Bach1, Zfp110, Lcat, Csad, Fetub, Cp, Serping1, Nae1, Mrps5, Ces1c, Rab11fip5, C4bpa, Psma5, Gstt3, Lipc,
Mag, Bzw1, Sult1a1, Gda, Itih4, Slc37a4, Cldn3, RGD1561181, Ctss, Mrpl18, Cfi, Ang, Eci3, Dnase1l3, Rbp1, Mat1a, Cox7b, Hsbp1, Mvk, Rpl10, Fh, Tmem50a, Serp1, Pah, Serpind1,
Rab29, Stmp1, Serf2, Gabarap, Gk, Akr1c14, Hacl1, P4hb, Use1, RGD1565157, Agpat2, Plpp3, Sptbn1, Vkorc1, Serpina3c, Nit2, Echs1, Alcam, Tst, Agt, Cpn1, Abcb11, Nr1h4, Apoa5, Gjb1,
Rnls, Psmb3, Dus1l, Atp5mf, Ltap1, Fgb, Dhrs3, Itih3, Cycs, Rab5if, Stard10, Txnip, Uox, Gtf2b, Pccb, Ugt2b15, Dnajc3, Napa, Acsl1, Sec11c, Pxmp2, Idi1, RT1-Da, Rpl10a, Cyp3a18,
C18h18orf32, Copz1

Set: 3-Acetamidophenol-700 mg/kg in Corn Oil-Rat-Liver-1d
